Organism: Homo sapiens
Source: Enrichr library FANTOM6 lncRNA KD DEGs
Set type: genes differentially expressed after knockdown, knockout, mutation or overexpression of the named gene
Resource: https://fantom.gsc.riken.jp/6/

Up-regulated or higher (5):
- MET (MET proto-oncogene, receptor tyrosine kinase)
- PKIA (cAMP-dependent protein kinase inhibitor alpha)
- PMAIP1 (phorbol-12-myristate-13-acetate-induced protein 1)
- PODXL (podocalyxin like)
- WNK4 (WNK lysine deficient protein kinase 4)

Down-regulated or lower (21):
- PRRT3-AS1 (PRRT3 antisense RNA 1)
- CCDC102B (coiled-coil domain containing 102B)
- GRIN2D (glutamate ionotropic receptor NMDA type subunit 2D)
- SYT1 (synaptotagmin 1)
- CFDP1 (chromatin remodeling protein CFDP1)
- ARID4A (AT-rich interaction domain 4A)
- DMTF1 (cyclin D binding myb like transcription factor 1)
- ST7-OT3 (ST7 overlapping transcript 3)
- ACCS (1-aminocyclopropane-1-carboxylate synthase homolog (inactive))
- ST7-OT4 (ST7 overlapping transcript 4)
- MIR99AHG (mir-99a-let-7c cluster host gene)
- SPIRE1 (spire type actin nucleation factor 1)
- HSD17B7 (hydroxysteroid 17-beta dehydrogenase 7)
- MAML2 (mastermind like transcriptional coactivator 2)
- C1RL (complement C1r subcomponent like)
- XAF1 (XIAP associated factor 1)
- FSIP2-AS2 (FSIP2 antisense RNA 2)
- MDM4 (MDM4 regulator of p53)
- TNS1 (tensin 1)
- ATXN1 (ataxin 1)
- ACAD10 (acyl-CoA dehydrogenase family member 10)

Set: PRRT3-AS1-ASO_G0230082_01-DEGs
